# SAA2

Organism: Homo sapiens
Source: Enrichr library LINCS L1000 CRISPR KO Consensus Sigs
Set type: genes differentially expressed after knockdown, knockout, mutation or overexpression of the named gene
Resource: https://maayanlab.cloud/sigcom-lincs/#/Download

Up-regulated or higher (245):
NPTX2, MT2A, OLFML3, SLC39A8, MX1, PRSS21, CDKN1A, PCSK1, SUSD5, SEZ6L2, ITIH5, GNAI2, MMP10, MYH10, CRK, MAOB, GANAB, IFI44, CRIP1, NRN1, CCT5, IFITM3, SCUBE2, BCAS1, SEMA5A,
RPN2, NELL2, ADGRG2, USP7, NPY1R, TENT5A, NUP85, LAMP1, SLC1A1, IRF9, CLEC11A, C3, IFI44L, MAGEA3, SCG3, ZBTB35, TMBIM1, ZFP36L2, RBP1, PABPC3, RETREG1, IL13RA2, PIM2, SETD5, NAT1,
TGOLN2, MAGEA12, MX2, GSTT1, MTUS1, FBXO11, HAMP, HERC6, TFAP2C, TMEM176B, RPS4Y1, CDH2, LIMS1, CASP10, ATP5MC2, DNAJC12, TSPAN13, MRPL18, SCN3A, MT1M, PRR13, XPC, SORD, KCNJ16, IFI27,
ACOX2, ITM2A, ARG2, EFNA1, CCL20, SCGB1A1, CYBA, HS3ST3A1, CHMP2A, MSX1, MAGEA4, FCGBP, ESR1, TMBIM6, PPIG, RNF167, SLC39A14, MAGED2, CARHSP1, OXTR, TNIP1, RNASET2, A2M, DIRAS3, AQP3,
RBM34, DEFB1, SRSF5, HSP90B1, MT1F, IFITM1, PCSK5, CEBPA, S100A11, SP110, DDX17, JPT1, NRCAM, PLAAT1, EIF5B, TSPAN8, GAPDH, DLST, MT1H, CCNG1, SYBU, HEATR1, IFI6, CNR1, GRIK2,
PLA2G2A, EDN3, IFIT1, ISG20, TRIM14, CA10, XRCC5, INHBE, MMP16, FABP1, MBOAT7, TIMP4, FCN3, MT1HL1, SFTPD, BCAP31, GNAS, PARP4, TXNIP, IFI16, ISG15, CHRDL1, U2AF1, TM9SF3, TMED9,
ACD, PCM1, CRABP1, BST2, TMEM255A, PSMB8, RPS27L, ZC3HAV1, CNOT4, ID1, MT1X, TFPI, GPR17, ELF1, NKX2-2, GSTP1, CDIPT, CTH, CTTN, CPM, IRS2, FABP7, FUS, TMEM100, SSR4,
PTN, BRD2, CD99, ASS1, EIF2AK2, CPS1, TCIM, MT1G, RRAD, SULT1A2, PFN1, MSMB, ELOVL2, LAPTM5, HERC5, EIF5A, INSR, KRT18, CHPT1, TIMP1, RBMS1, ERP29, CDH10, QPRT, MSLN,
RPS26, PRPF8, C7, ABAT, CES1, ST8SIA1, DHRS2, SFTPB, GSTK1, TAPBP, MAGEA6, TNFRSF10B, GREB1, SULT1A1, NCAM1, RETREG3, BCHE, MT1E, INAVA, KRT19, ABCG2, OAS1, TFF1, LGALS3BP, HSPA8,
BUD23, AKAP12, DHTKD1, MOXD1, RRBP1, EIF4A1, SEMA3E, FKBP2, IGF1, ERGIC3, COX6B1, CES2, MGP, ETV1, C9, CYP4B1, SLC67A1, CFI, GLOD4, ATP6AP1

Down-regulated or lower (245):
PFKM, COMP, HLA-DQA1, KRAS, TFRC, SLAMF7, CCL13, RAI14, SFRP4, MARCKS, FGR, TCL1A, ANPEP, TSPO, RCAN2, DMXL2, S100A12, GCA, ANO3, MMP12, ADAM9, PPP2R3C, FSCN1, GATM, IL1RN,
ACSM3, CST7, TRIB2, TMEM158, ACKR3, GREM1, CILP, DST, CSF2RB, ASPH, ARG1, GLS, NCF2, CLEC4A, CD86, LGR4, PLAGL1, ENPP2, SEMA3C, CBX1, MNDA, GJA1, CD48, GNG11, THY1,
PLAT, DPYSL2, BSPRY, CDK2AP1, SPART, TIMM9, ACSL1, DENND4B, TOB1, LYN, PLEK, SPINT2, PEG10, ARPP19, TAGLN, CXCL9, MAD2L1, LDOC1, GNG10, RCAN1, AP1S2, LGR5, EFEMP1, SERPINI1, VCAM1,
AIMP1, SEH1L, COX7A1, ACADM, SMS, CNTNAP2, BIN1, AGTR1, GBP1, EREG, MGAM, ATP6V1D, ACO2, NDUFA5, LAMP2, TPSAB1, E2F2, DACT1, TMEM123, LRRC40, CYB5A, SRGN, COL5A1, THBS1, BAMBI,
CD36, SGMS1, RTN1, KCNJ2, PHTF2, HSDL2, BASP1, PPARG, COTL1, ITGAM, CEBPD, ATP10D, PTP4A2, LXN, CST6, CLEC7A, RNF13, S100A9, XCL1, LIMCH1, P2RY14, OGFRL1, MYCL, FST, DAAM2,
KIAA0930, SOX9, NETO2, TMEM14A, ATG3, CDH3, UPK1B, KIF1B, FAP, NAMPT, SPRY2, ATP8A1, RNF11, SPOCK1, TACSTD2, CTBP2, GPR88, ECT2, NEO1, PLXNC1, HPCA, DAPK1, LGALS2, TNC, TPSB2,
SIX3, IFRD1, HPGD, PLAAT3, MCOLN1, TNIK, BICC1, CD9, CALD1, ZBTB18, CPA3, ATXN10, PTK2, PRKAR2B, MARCKSL1, PLS3, TP63, GOLT1B, RTN3, MICAL2, CEP170, KRT6B, CRISP3, EPHB6, AKR7A2,
MYRF, OLFML2B, RGS4, PMP22, SEC23A, KRT81, FXYD2, PIR, QKI, EVI2A, SERPINH1, SGCE, CDC42EP3, SH3BP4, KCNJ15, HMGCS2, KRT7, CYP1B1, PRODH, EPHX1, CD200, FGL2, SNAI2, BCL2A1, TOX3,
AK1, GALNT3, S100A2, LPAR1, TUBB2A, MAPK6, PRSS3, KLHL2, ABCC4, KAT2B, TARDBP, ANO10, DNMT3A, FABP4, CYP46A1, SPRR1B, POSTN, RNASE1, DIPK1A, MCTP1, ADM, FGF13, WSB2, HTRA1, MAP7,
CXCL12, PDCD10, FASN, FCN1, NOTCH3, PHLDA2, SFRP1, IDO1, PLOD2, CYBB, SPINK1, CNN3, DYSF, PTGIS, CCDC92, MMP9, CSTA, S100A8, MTCL1, SDHAF3
